Set: CXCR7 knockdown 96h MCF7
Species: Homo sapiens
Database: Enrichr library L1000 Kinase and GPCR Perturbations
Set type: genes differentially expressed after knockdown, knockout, mutation or overexpression of the named gene
Resource: https://clue.io/

Up-regulated or higher (300):
GOLGA3, GNMT, ZNRD2, RAB3D, POMT2, CDH10, RBKS, BFSP2, KRTAP5-8, ASMTL, LLGL1, SLC6A20, RPS4X, STX16, CYP4A11, CEACAM5, ZNF280A, RPL36, MZT2A, ALDOAP2, MTREX, C22orf31, ITGA2, PIGK, ZMYM3,
CANX, PRRG1, ENPEP, PPID, CBFB, COX6A1, KAT5, TMEM184C, SCARB1, RCHY1, ARMCX4, CH25H, UBE2M, B4GALT7, TMX2, KCNMB2, FAM50B, PAK1, VPS11, ZNF197, FAM222B, MOB4, CACNA1I, HYAL3, METTL5,
HDAC2, SKIC8, CCT8, UFL1, SETD4, MYO6, ADAMTS6, ZNF318, MMP1, MATR3, PLEKHS1, MZF1, CYP26A1, CDC40, SMG8, KLHDC3, APC2, THAP1, CA6, S100G, ABCB8, ZBTB32, DNAH6, TRAP1, MYO15A,
EIF3I, POLR2I, PROP1, SEPTIN4, TMED9, TRMO, SHANK2, PHF8, RRN3P1, CDH1, PIGB, TECTA, AARS1, BPNT2, EXTL2, ASCL3, MTHFD1, COA4, SPEG, R3HDM1, SPINT3, TBX6, CD5, LONRF3, DLX5,
BMAL1, RBPJ, TMEM223, CHD3, LOC157562, GNA14, CARD14, RRP8, IDO1, PRKAA2, COQ3, PLCD1, SLC6A6, LDB2, TCP1, TCEAL9, TEK, BRF1, COPS2, ARHGAP44, COL19A1, CORO1B, GSK3A, MKS1, GCN1,
PPIP5K2, CD80, TIMM44, ARSD, TRAPPC9, LCAT, SCAMP4, B9D2, CIB1, REPS2, ZSCAN32, TUBG2, STRA13, PRUNE1, ATXN3, DEPDC5, PPM1F, CBLIF, PSMG1, SEC14L5, COQ8A, RCL1, PRPH2, AKAP8L, SEMA3A,
ARHGEF11, C2CD2, MFAP3L, RAP1GAP, KALRN, PASK, PALS1, SPCS1, JMJD7, ID2, ABCD3, VAV3, BNIP3, PCYT2, EEF1A1, HFE, RNF8, ERG28, MBD5, WEE1, RPS23, ENGASE, LRP5L, FLJ20712, ZNF484,
LOC100507009, ICAM3, TAF4, TOR1B, REV1, MAPK13, MRPL52, GGNBP2, AGPAT3, KRT37, GATD3, SSTR3, NOS1, FTSJ1, SAFB2, GTPBP2, LINC01711, IMMT, SS18L2, CAPRIN1, ZP2, TMED1, KLHL25, CYP20A1, ING1,
PIWIL2, MPPE1, SH2D4A, ATP5PF, MTG1, PFDN6, SCN5A, RNF185, DDX24, PKMYT1, FNBP1L, TEX264, G3BP1, NEMF, HIGD1B, XPO1, PIP5K1B, IBTK, NDUFAF1, IL11, CORT, FAM3A, ASMTL-AS1, SNW1, MYCBP,
MAP2K3, SLCO1A2, SIKE1, RIOX1, ZNF226, EEF1A2, MFAP3, RCOR3, GRAMD1B, CTSK, PSMA7, RPL12, STAM2, KAT6B, SAP30L-AS1, APOL5, SNIP1, FANCA, AKAP1, RPP38, UTP3, PAFAH1B2, IGSF1, REST, RPS10,
HNRNPU, TLR8, CRADD, ALDH3A2, TK2, EBNA1BP2, CHEK2, RBM7, SLC25A22, EHD4, KPNA6, RPL7, MCCC1, MYBPC3, SPMAP2, NDUFB5, SLC66A2, TMC7, ERCC2, COLGALT1, CCNI, SLC19A1, NELFA, ARHGEF16, ALDOC,
TAB2, DGKQ, STK38L, ZNF767P, RPSA, ZFHX2, HOXC8, CHIA, DFFB, FRMPD4, RPH3A, CYP11B2, CSTF2, ROGDI, IFFO1, HDAC6, NYX, ABHD5, TBR1, FSTL4, CANT1, FHIP2B, APOOL, NPFFR1, NAIP

Down-regulated or lower (300):
CASP10, TRIM48, ATP11B, WDR4, ALOXE3, ASPM, CHRNB4, RECQL5, CBARP, IL36RN, GPR6, CTDSP2, PRO2012, PPP4R4, CD3G, CACNA1F, RNF146, RAB1B, ITSN2, NEURL1, ALCAM, ORAI2, RASSF8, BLCAP, OPRD1,
MRPS15, OR2B6, PML, GRIK4, PDE12, OPRM1, HRH4, MAP2, TP53BP1, PGAP6, CCDC82, ZFTA, VAC14, MTMR7, ZNF10, CDC25A, KLRA1P, HNRNPA3P1, PDZD7, TUBB1, SMAD5-AS1, COX4I1, TAS2R7, NEUROG2, NF2,
CSNK1G1, AKR7A3, TSBP1, KCNH1, EXOC3, MYO1B, EXOG, ANGPTL7, STUB1, PPP1R3A, GHRHR, PPIEL, PPP1R2C, LILRP2, PIMREG, SMG7, GUCY1A1, KNL1, TSSK2, NDST3, RAB3B, ATP8B3, ZNF136, HJURP, CATR1,
RAI2, MYD88, NGB, RARS2, GRK1, ELAC2, PURG, DRD3, PRPS1L1, HS3ST3B1, BZW2, CPLANE1, ECE2, ARPC1B, KIR2DS2, BMP8B, EIF6, FBXO24, PDE10A, CDKL5, FLJ21369, CYP2A7P1, CRYGC, MIR622, SMURF1,
OS9, PDLIM4, RPS3, G6PC1, TEF, SDHB, INTS1, COX10, ELAC1, USP49, GRINA, DGCR5, MYT1L, GNPDA1, DSN1, WSB1, RETREG3, IL37, GPR25, SLC5A6, NACA2, ATXN3L, GNL3L, EXOC6B, GLP2R,
UCP1, CD72, CBLN1, POU6F2, CA5A, LOC647070, GJA9, OBP2A, VSX1, SLC15A1, KPNA3, ZNF221, MTERF1, CHAF1A, TLL2, NPHP1, LZTS1, ATG12, CD2AP, EEA1, SPIB, CYLC2, ENTPD5, PACC1, ACOXL,
MAGEB4, CDK5R2, MCPH1, ZPR1P1, BTNL2, LAMB4, KIAA0509, SREK1IP1, H3C1, TIMM8A, DENND6B, BUB1B, LRRC14, PPP1R14D, RBM34, NLGN4Y, FOXL1, KCNH6, RBM8A, RFXAP, KIF3C, ZNF407, GRIN2D, STK16, NEDD8,
RBMY2FP, APLNR, KIAA0087, PRRC2C, GUCY1B1, RALGPS2, TMEM40, SCML2, BCAP29, TTLL4, FSHB, FASLG, RPS6, KANK3, MED22, LTBP3, LOC100287590, SNRNP27, CSN3, ZNF141, CCKAR, NMUR1, TDRKH, P3H3, PXDN,
KIF26B, HRK, EIF2D, KLRD1, CD160, GNAT1, EPHA7, R3HCC1, SRR, TRGV5, NKX2-8, FZD1, POLR1F, CABP2, LMF1, GABRR1, RGS11, IL16, ZNF442, SLC45A2, LOC100505960, BLK, PSMB2, REEP5, DCX,
GPR85, BTF3P11, QRICH1, CMA1, KRT35, RAPSN, LILRA5, GABPA, MSTN, TRMT61B, TGFA, NFYA, PREX2, KLK2, PPP2R5E, SCAND1, LOC220077, SLC18A1, TACR1, OCM2, ZNF471, CERNA1, CSHL1, ADAM3A, RERGL,
ADRB1, GUCA2B, KLRC3, ARHGAP1, OR7E87P, H2BC21, CDC25B, HOOK2, IFNGR2, KLK3, UBR7, ZNF132, TTTY2, PTPN1, PLA2G3, ZNF12, XCR1, CDC14A, CYP2R1, TNP2, LRRC41, FGF12, PTTG2, VASH1, ATXN7L1,
GPR63, USH2A, HHLA2, ITGB1, GHRH, RBM10, ARHGEF15, SPATA31C2, F2RL2, SSTR5, SPRED2, HOXD12, LATS1, PTP4A3, GBA3, TRIM46, H3C10, GLRA1, IFNA1, USP29, GALK1, OPRL1, LRRC42, DLEU2, GOLGA2
